ROMO1
Homo sapiens, Harmonizome dataset CM4AI KOLF21J CRISPRi Gene Perturbation Atlas

Set type: gene perturbation
Association: gene-gene perturbation associations by differential expression of gene A following perturbation of gene B
Measurement: gene expression by RNA-seq

Increased expression (216):
CFHR3, GLYAT, TM4SF20, OR10A4, FOXR1, PAX2, PAX6, ARHGAP36, NEU4, GABRA6, SOX14, FGL2, HMGCLL1, ELF4, CD274, INHBB, SELPLG, PDE6C, IGFL3, RSPH6A, TMEM176A, DIRAS3, PECAM1, ADAT3, PNOC,
MUC20, OXT, LGALS2, ETV2, SPACA3, EVPL, STEAP4, GMNC, FABP12, SPRR1B, THRSP, TRPV5, TPSD1, DRP2, TDRD1, GMFG, MAGIX, CRH, CYP4A22, NDRG1, SPMAP1, CCDC9B, H3-5, PTH1R, AANAT,
CAPN3, GPR35, ALX4, ANO3, LMNTD1, TMEM275, DNAI7, GREP1, H4C12, PEAK3, CFAP107, TENT5D, PPDPFL, CFAP141, CLXN, TBXT, ACSL5, TSPAN8, ULBP1, SLPI, SCN10A, WNT11, OAS3, CDX2, LOC107986837,
IZUMO4, LOC390937, MSX1, PDZK1IP1, ZNF705D, GATA6, CSAG3, GPR85, BLNK, ZAN, SH3TC1, TPTE, IL3, FFAR2, PRRX1, EBF4, FNDC9, GNA15, KCNK3, KCNK4, NIM1K, EXTL1, GLOD5, LCN2, NACA2,
PCDHGB5, TMIGD3, AGR3, PDGFRA, TOPAZ1, CYBB, PAG1, NGB, GRIN1, MBOAT4, CDH10, MAB21L1, IDI2, LHX5, LYPD5, MYADML2, EFCAB12, CNR2, LMX1B, SLC36A2, OR52N4, IBSP, PRSS38, COX6A2, WNT7A,
LMOD2, KCNN4, PPP1R14C, PPP1R14D, KLK3, HLA-DQA1, DMRT1, CRTAM, MST1R, SLITRK1, ICAM2, PNMA5, OR14A2, RNF224, FGF10, KRTAP9-9, AQP1, NAT16, TRPM5, SDSL, TNMD, ANKRD2, AHSG, ANGPTL5, CMPK2,
CD3D, LRRC31, ABCA10, CD34, TWIST1, TLDC2, CD27, ABCA13, GPA33, INKA1, SYT12, DDR1, ABHD2, OSBPL3, CITED1, SLC9A2, OR1F1, DRICH1, PIF1, TERF2, AZIN2, SLC25A40, CCNB1, GLDC, ACBD4,
DYRK1B, PPM1H, ZNF383, NDUFS3, ZNF580, CARD8, SMIM24, PCDHAC1, ZNF615, KIAA1549L, MLLT6, RUMY1, CLCF1, ZYG11B, SLC16A9, UGCG, TMEM9, RGL3, PLEKHM3, CCNJ, TMEM26, PHF14, TBX19, RNF11, ARL4D,
NAB2, DNASE1L1, SLC25A10, SLC16A13, DBP, STRADB, THAP5, APLP1, EIF4EBP1, C2, ECI2, CDV3, NOS1AP, PPP2CB, RNF5, MT1G

Decreased expression (98):
MYLK3 CHL1 SLC28A1 NALCN ATOSB CPZ CNTN5 GPR146 CD8B SH2D6 TMEM151A PNMA6A SYTL5 DUSP10 SOX21 TTLL2 GDNF PGLYRP1 DPF3 KCTD4 TNS4 AGT CDC20B CST1 ITGAL
ADAM12 FPR3 SLC6A3 TSLP HTR1E CD53 SLC52A1 SNTN SCG2 ZNF311 DNAI1 SMAD5 PGAP6 ROMO1 NR1D1 TCEANC PROX1 KCTD12 STK17A RFXANK ECT2L SDR42E2 SNAP25 CCDC63 ABAT
ERH PBDC1 STRIP2 HAUS3 PLCXD1 C3orf62 FAM53A TSPAN4 LFNG OPTN ARHGAP8 MIX23 NSD1 DYNC2H1 PDIA4 HSPA5 NOLC1 ROR2 XKRX TXK STX6 NCAN C2orf15 LRRC69 METTL24
ENOSF1 TM7SF3 EPSTI1 HROB RRM2B DNAJC16 NACC2 PDZD7 SLC25A20 FUCA1 ZDHHC18 INPP5B TVP23B OPA1 TMEM161B ATL2 IQSEC2 MCM4 IFI27 UNG TAP1 AP3D1 UQCRQ
